Organism: Homo sapiens
Source: Harmonizome dataset Tahoe Therapeutics Tahoe 100M Perturbation Atlas
Set type: drug perturbation
Association: gene-drug perturbation associations by differential expression of gene following drug perturbation
Measurement: gene expression by RNA-seq

Increased expression (100):
VCL CEMIP DDX1 AKAP12 TLE4 EXT1 HSP90AB1 MYCN ZSWIM6 MACF1 VIM MYH9 NPAS2 HSP90B1 MCL1 PITPNC1 FMN1 SEPTIN9 STC1 VMP1 TPM1 NFAT5 FERMT2 HNRNPA1 FLT1
PLAT P4HB IGFBP3 PTPRE VGF PABPC1 GLCCI1 PDLIM5 PCBP2 HIVEP2 RPL19 SLIT2 TOP1 CTNND1 CSNK1A1 TIMP2 LIMA1 EIF1 ITPRID2 AFF3 TIMP3 LAMC1 FNDC3B EEF1G PACS1
FNDC3A ITGA2 PRKAR1A HMGA2 MYO1E ZMIZ1 ANGPTL4 AEBP2 CDH13 SMAD3 BICD1 ADAMTS1 HPCAL1 DST SLC25A37 EEF2 SETBP1 RPTOR RAP1B LOXL2 AMOTL1 ASH1L PDE3A PDE10A TPR
GPBP1 CAMK1D SLITRK6 ACTN1 SPTBN1 MED13 ACLY FLNB HNRNPU HOMER1 CCDC57 RPS12 RCOR1 FHL2 KDM2A PPFIBP1 TPM4 INTS6 ANTXR1 HSP90AA1 RPL7 SYNPO2 HSPA8 GAB2 SMG6

Decreased expression (100):
- IGF2 (insulin like growth factor 2)
- LSAMP (limbic system associated membrane protein)
- COL1A1 (collagen type I alpha 1 chain)
- GAPDH (glyceraldehyde-3-phosphate dehydrogenase)
- MEIS2 (Meis homeobox 2)
- PTMA (prothymosin alpha)
- SYT1 (synaptotagmin 1)
- NUCKS1 (nuclear casein kinase and cyclin dependent kinase substrate 1)
- NCAM2 (neural cell adhesion molecule 2)
- RBMS3 (RNA binding motif single stranded interacting protein 3)
- RPL38 (ribosomal protein L38)
- LPIN1 (lipin 1)
- GULP1 (GULP PTB domain containing engulfment adaptor 1)
- COL3A1 (collagen type III alpha 1 chain)
- RPS24 (ribosomal protein S24)
- CDH10 (cadherin 10)
- NPEPPS (aminopeptidase puromycin sensitive)
- RPL34 (ribosomal protein L34)
- TMSB10 (thymosin beta 10)
- HAND2 (heart and neural crest derivatives expressed 2)
- CRH (corticotropin releasing hormone)
- RPL35A (ribosomal protein L35a)
- GNAS (GNAS complex locus)
- HIF1A (hypoxia inducible factor 1 subunit alpha)
- SOS1 (SOS Ras/Rac guanine nucleotide exchange factor 1)
- RPS6 (ribosomal protein S6)
- CD36 (CD36 molecule (CD36 blood group))
- NREP (neuronal regeneration related protein)
- RPLP1 (ribosomal protein lateral stalk subunit P1)
- ROBO2 (roundabout guidance receptor 2)
- CADM2 (cell adhesion molecule 2)
- WDR45B (WD repeat domain 45B)
- ZNF804A (zinc finger protein 804A)
- TENT5A (terminal nucleotidyltransferase 5A)
- AHNAK (AHNAK nucleoprotein)
- TPT1 (tumor protein, translationally-controlled 1)
- H3-3B (H3.3 histone B)
- FNBP1 (formin binding protein 1)
- RPL23 (ribosomal protein L23)
- S100A9 (S100 calcium binding protein A9)
- MAP1B (microtubule associated protein 1B)
- PCDH9 (protocadherin 9)
- SEPTIN2 (septin 2)
- RPS21 (ribosomal protein S21)
- RPL32 (ribosomal protein L32)
- DDX5 (DEAD-box helicase 5)
- PTPRD (protein tyrosine phosphatase receptor type D)
- MATR3 (matrin 3)
- FHIT (fragile histidine triad diadenosine triphosphatase)
- USP3 (ubiquitin specific peptidase 3)
- FRMD4A (FERM domain containing 4A)
- WSB1 (WD repeat and SOCS box containing 1)
- TAS2R14 (taste 2 receptor member 14)
- AP3B1 (adaptor related protein complex 3 subunit beta 1)
- SLC8A1 (solute carrier family 8 member A1)
- NCOR1 (nuclear receptor corepressor 1)
- PTPN13 (protein tyrosine phosphatase non-receptor type 13)
- IER3 (immediate early response 3)
- MDM2 (MDM2 proto-oncogene)
- FOXK2 (forkhead box K2)
- ACTG1 (actin gamma 1)
- KPNB1 (karyopherin subunit beta 1)
- SCN9A (sodium voltage-gated channel alpha subunit 9)
- AOPEP (aminopeptidase O (putative))
- RAD21 (RAD21 cohesin complex component)
- ZNF292 (zinc finger protein 292)
- SCD (stearoyl-CoA desaturase)
- RFC3 (replication factor C subunit 3)
- RBM20 (RNA binding motif protein 20)
- CNOT2 (CCR4-NOT transcription complex subunit 2)
- ANGPT1 (angiopoietin 1)
- LCORL (ligand dependent nuclear receptor corepressor like)
- RPS27A (ribosomal protein S27a)
- RFX7 (regulatory factor X7)
- SPARC (secreted protein acidic and cysteine rich)
- ARHGAP24 (Rho GTPase activating protein 24)
- MDK (midkine)
- LMNA (lamin A/C)
- EYA1 (EYA transcriptional coactivator and phosphatase 1)
- SCLT1 (sodium channel and clathrin linker 1)
- NEK7 (NIMA related kinase 7)
- CDC27 (cell division cycle 27)
- PNISR (PNN interacting serine and arginine rich protein)
- PHACTR2 (phosphatase and actin regulator 2)
- RPS19 (ribosomal protein S19)
- PHOX2B (paired like homeobox 2B)
- IFI16 (interferon gamma inducible protein 16)
- GNA13 (G protein subunit alpha 13)
- TULP4 (TUB like protein 4)
- ADGRG6 (adhesion G protein-coupled receptor G6)
- NAMPT (nicotinamide phosphoribosyltransferase)
- PLCB4 (phospholipase C beta 4)
- NUFIP2 (nuclear FMR1 interacting protein 2)
- CENPF (centromere protein F)
- C1orf21 (chromosome 1 open reading frame 21)
- IL1RAPL1 (interleukin 1 receptor accessory protein like 1)
- CD55 (CD55 molecule (Cromer blood group))
- DLC1 (DLC1 Rho GTPase activating protein)
- ZMYM2 (zinc finger MYM-type containing 2)
- CALM2 (calmodulin 2)

Gene set: Dabrafenib_CHP-212
Dabrafenib perturbation in CHP-212 cell line (Tahoe Therapeutics)
